CPC009 HEPG2 6H-BRD-K23149109-10.0
Homo sapiens, Enrichr library LINCS L1000 Chem Pert

Set type: genes differentially expressed after treatment with a drug or compound
Resource: https://clue.io/

Up-regulated or higher (49):
ABCA4 ACVR1 ADH5 ADRA1A AP3D1 APBA1 ARHGAP32 ARHGAP33 ATP2B1 BCR BIRC2 BRAP CDKN2D CFP CLDN7 CLEC4M CLEC7A CTDP1 CTDSP1 DHRS7 DLEC1 EIF3M EIF5A FAIM GADD45B
GHR GRN GTF2H3 GTPBP1 HBB HNRNPA3 INVS JUN KAZN KDM4C KIF5C NKAPD1 NTRK2 PTK2B RHOV RNF34 SH3BP5 SLC14A2 SLC5A6 STIMATE TLCD3A ZNF132 ZNF821 ZNF83

Down-regulated or lower (37):
AAK1 ABCA5 AGPAT4 AMOT ATP6V0A2 ATP6V1D ATXN2L BEX4 CACNA1I CCNC CHIC2 CHML DNTTIP2 DPF2 DPT EIF4B FAM120A FLAD1 FUBP1 HSPA1A IL6ST ITGB2 KEAP1 L1CAM LOC100508797
LOX LRP10 MTHFD2 NPAS2 NRXN3 PKLR PLEKHH3 PNLIPRP2 PTPN12 SATB1 TAF6 TJP1
